Gene set: ABL1
Species: Homo sapiens
Database: Harmonizome dataset LINCS L1000 CMAP CRISPR Knockout Consensus Signatures
Description: ABL proto-oncogene 1, non-receptor tyrosine kinase. This gene is a protooncogene that encodes a protein tyrosine kinase involved in a variety of cellular processes, including cell division, adhesion, differentiation, and response to stress. The activity of the protein is negatively regulated by its SH3 domain, whereby deletion of the region encoding this domain results in an oncogene. The ubiquitously expressed protein has DNA-binding activity that is regulated by CDC2-mediated phosphorylation, suggesting a cell cycle function. This gene has been found fused to a variety of translocation partner genes in various leukemias, most notably the t(9;22) translocation that results in a fusion with the 5' end of the breakpoint cluster region gene (BCR; MIM:151410). Alternative splicing of this gene results in two transcript variants, which contain alternative first exons that are spliced to the remaining common exons. [provided by RefSeq, Aug 2014] (NCBI Entrez Gene Database, 25)
Link: https://ncbi.nlm.nih.gov/gene/25
Set type: gene perturbation
Association: gene-gene associations by differential expression of gene A following perturbation of gene B
Measurement: gene expression by L1000 assay

Increased expression (250):
GAPDH, BEX1, FMO2, FABP7, ARHGDIB, SFTPB, FGG, HOPX, A2M, MPO, ASCL1, SFTPD, FGA, SLC2A3, SFTPA2, POSTN, NFATC3, CYP4B1, TNS3, RFTN1, APOD, ALOX5AP, HSPB1, NME4, LCP1,
PODXL, MGP, KRT6A, ADGRE1, DMD, KANK1, PDE8B, IKBKE, EHD3, CMAHP, H2AZ2, MAL, ABCA1, TCTA, GAD1, LTA4H, PCNA, SNX5, GJA1, KRT14, DUOX1, SFTPC, CD200, MFGE8, CHD9,
TIMP4, TIMP3, GSTA4, ZMAT3, LGALS3BP, MAMLD1, GPI, CES1, ALDH5A1, COG2, OXA1L, KRT13, RARRES2, CXADR, APOC1, DPP8, CD93, CMTM6, TMCC1, GSTP1, F3, CHRDL1, FCN3, AGT, RRBP1,
ZNF185, CRYAB, PTPRM, SOX10, FOLR1, SNX11, RAPSN, FOS, RGS5, GAB2, MYH10, GNAS, ST3GAL6, SOCS2, CLNS1A, CS, NR2F2, NOTCH2, KRT5, AKT3, TALDO1, SCGB1A1, DERA, SCD5, SERPINB2,
PGC, PLA1A, UQCRC2, EDNRB, DDX21, TNNC1, PPP1R3C, TACSTD2, NDRG4, ETV5, KCNJ16, KPNB1, ARHGEF3, PRAME, GRB14, OXTR, DNTT, SEC23B, DLEU1, ATP2B4, TGM2, EGFL6, IL1RAP, HEY1, PDHX,
TNFSF4, HP, ORM1, UPK1B, MGST2, GTF2H5, LRP4, SF3B3, SNHG14, ALDH9A1, ABCA3, RPS6KA3, ERAP2, MPPED2, OLFM1, TRIM44, NARS2, TRIM13, OGFOD1, TPI1, ST3GAL5, NOP56, HEATR1, BPIFA1, ATN1,
PLEKHB1, SRC, NMNAT2, ADGRF5, POLG2, PHB2, GYS1, TASP1, NREP, KRT15, SERPINA3, PRG2, DYNLL1, XIC, LAMA4, FHL1, MB, ABI2, MAPKAPK3, EHBP1, UBXN7, TNFSF10, OCA2, COL9A3, RAB6B,
PHACTR2, SLPI, CD9, PCYOX1, NCK1, NEK7, WIF1, RPS26, MEIS1, KLK11, FN1, CAVIN2, SPARC, AHCYL1, IPO7, CDH2, STAT6, MAPRE2, ELANE, NT5C2, GM2A, RNASE3, IGSF1, IDH1, STUM,
PDGFC, LOC730101, PLA2G2D, NFIB, SLC26A2, COG7, FOCAD, DET1, IGSF3, CACNA2D2, DUSP4, EPAS1, IMMT, S100B, LPP, LAIR1, NKX2-1, NMB, SELL, GPM6A, TAOK3, SERPINB9, VAMP5, CSTA, SV2A,
PRSS21, WDR7, RSL1D1, CTSG, NTRK3, SLC22A3, EPB41L1, FRS2, HOMER2, RGS16, PMM2, AHCYL2, CADM1, PPP1R17, BGN, KIF3B, ADH1B, MAP3K6, RNF7, PNMA2, KCNQ2, RUFY3, ZMYND11, STK10, RAB3B

Decreased expression (249):
ABL1, GRB7, GREM1, TSPAN8, MDK, CXCL1, RNASE1, KRT19, ADO, ASS1, ALDOB, TFF1, PLAU, ANPEP, EVI2A, AMIGO2, SLC38A1, CLGN, HEPH, LGALS4, DEGS1, MAP7, TGFBI, TPBG, KRT8,
SEMA3C, SLC12A2, LPAR1, GALNT3, CLDN7, COL6A2, TUBB2A, RAB40B, MMP3, BLNK, MX1, SFRP1, SLC1A1, REG3A, CD209, SIK1, CA2, NT5E, GPR37, GAS6, SPON2, DAXX, EIF5A, SELENBP1, RCAN1,
SLC7A5, AUTS2, MCOLN1, IFI6, AOC1, TPD52, CXCL14, EGR3, SPINT1, REG1A, MKNK1, MBL2, PDLIM4, PDZK1IP1, S100P, SERPINI1, GSDMB, TNFAIP6, SI, CDC20, PLAT, KRT20, CXCL6, ST14, TFF3,
DOCK4, SCGB2A2, REG1B, TUFT1, UAP1, APOBEC3G, ELF4, SLC26A3, SGCE, NVL, HSD17B2, TBC1D12, CXCL3, MYRF, SERPINB6, DEFA5, RAI14, CLTB, COL14A1, GPNMB, TST, TNC, PCK1, PTK2, F2RL1,
AREG, PENK, FIS1, UFM1, KLF4, QPCT, CDCP1, BASP1, ITPR3, FGF13, OLFM4, CDKN1C, SYNM, DACH1, KIAA0930, PRKAR2B, CRAT, NPY, TOX3, IL10RA, KLHL2, DSE, MAB21L2, PLPP2, SSBP2,
CHN2, CYTIP, CEACAM5, TMPRSS4, RAMP1, BPHL, TOB1, FA2H, KLK6, HOXC6, FCGR2B, SOX9, EEF1A2, ADAMTS1, CKS2, PDGFRL, IFIT1, TBC1D9, HSPA2, FABP1, CSGALNACT1, MFAP5, PCSK5, ASNS, CLIC2,
RBM47, GUK1, CANT1, MAF, SLC7A8, DEFA6, DDX60, IL13RA2, CHN1, GLIPR1, MUC2, JCHAIN, VCAM1, NPRL2, EPCAM, RCAN2, AKR7A3, ETS2, S100A14, HBB, PCCA, PTP4A1, MAPKAPK5, GATA3, PCSK6,
MICB, PLXNC1, ZDHHC11, OSR2, TNFRSF17, CDKN2A, TSPAN13, CCL11, NHS, SLAMF7, BLVRB, FCGR2A, ENPP4, CCL8, PUF60, GOLGA8A, GATM, GDF15, PRDX2, SH3GLB2, ACKR3, SPINK1, SGK1, CLDN4, LDLRAP1,
GALNT7, ADAP1, IL11, FGFR2, PDE2A, KCTD5, SDC1, STARD3, RIPK2, NNMT, PRUNE2, RGS2, P4HB, ADAMTS5, NMU, MLF1, DAAM2, CYBA, NUSAP1, PLAGL1, RBPJ, MMP10, TGFA, MYO1D, CLEC3B,
HIC2, RND3, PI3, TES, GEM, CLIC5, XPNPEP2, LGALS1, NRBF2, LAT2, PRSS8, CHST15, ANXA4, KIF13B, ECI2, PHF1, BMP2, TAX1BP3, MYBL1, TBX3, MCUB, CD55, NAV3, ZNF395
